Organism: Homo sapiens
Source: Enrichr library LINCS L1000 Chem Pert
Set type: genes differentially expressed after treatment with a drug or compound
Resource: https://clue.io/

Up-regulated or higher (159):
HLA-DRA, AVPI1, SAT1, BBX, HSPB8, MIR22HG, EPHX1, DNAJB1, GLS, ARIH1, IGL, NUPR1, PGGHG, DLX2, PRAF2, TAX1BP1, DENND1B, SLC2A1, KRT34, ZFP36, CEMIP2, ATP1B1, COL9A3, UCHL1, ME1,
MCL1, HSPA13, NR4A2, UBE2B, BNIP3L, KLHL21, OGA, FOSL2, BPGM, DNAJC6, ATF3, NEU1, RIT1, GLA, SPTLC2, KLHL24, CADM1, RIOK3, ADM, CBLB, ZC3H15, CDKN1A, IFRD1, TFE3, PTHLH,
DYRK3, PDGFA, ZNF274, GABARAPL1, DHRS2, HAPLN1, RHOQ, TFDP2, SLC7A11, SECISBP2L, PROM1, MCOLN1, PMAIP1, DUSP1, VDAC1, RALA, SQSTM1, H3C10, GPC1, KRT16, HERPUD1, F13A1, TPP1, NR4A3, FOS,
RB1CC1, AKR1C2, IGHMBP2, ARMCX3, MAFF, TUFT1, EGR1, DLC1, CXCR4, CCL18, RYBP, SLC30A1, HMOX1, KRT6B, CYLD, UBE2H, TNPO1, DUSP14, CYB5R1, NR4A1, ZFAND5, PPP1R15A, IFI30, CTH, PTP4A1,
DDIT4, SERINC1, SLC31A2, MAP1LC3B, SEC24A, ABHD4, WIPI1, NEAT1, STC2, ATP6V1C1, SELENOP, SLC2A3, SFTPB, MAFG, CA1, CA2, RRAGD, PELI1, DUSP3, DDIT3, CD163, FRS2, IGKV1-5, IGKC, AKR1C1,
HSPA6, CD55, GADD45A, JUND, IFI27, GADD45B, AKAP8L, NEFL, CEBPB, NPC1, IER2, MMP1, PRDX1, IGHM, SIK3, HBEGF, NEFM, SERINC3, CRYAB, WIF1, RRAGC, SEC14L1, COXFA4L2, H2AC6, DYNC1LI2,
ELL2, ANKRD12, CEBPG, PEG3, FOSB, JUNB, CHMP1B, TUBB2A, RNMT

Down-regulated or lower (145):
- ADD3 (adducin 3)
- ADIRF (adipogenesis regulatory factor)
- AGR2 (anterior gradient 2, protein disulphide isomerase family member)
- ALCAM (activated leukocyte cell adhesion molecule)
- ALDH1A3 (aldehyde dehydrogenase 1 family member A3)
- ALDH7A1 (aldehyde dehydrogenase 7 family member A1)
- ALOX5 (arachidonate 5-lipoxygenase)
- ANK3 (ankyrin 3)
- ANO1 (anoctamin 1)
- ANXA1 (annexin A1)
- ANXA4 (annexin A4)
- APOBEC3B (apolipoprotein B mRNA editing enzyme catalytic subunit 3B)
- AQP3 (aquaporin 3 (Gill blood group))
- ARHGAP29 (Rho GTPase activating protein 29)
- ARHGDIB (Rho GDP dissociation inhibitor beta)
- AZGP1 (alpha-2-glycoprotein 1, zinc-binding)
- BASP1 (brain abundant membrane attached signal protein 1)
- BCHE (butyrylcholinesterase)
- BUB1 (BUB1 mitotic checkpoint serine/threonine kinase)
- CALM3 (calmodulin 3)
- CAMK2N1 (calcium/calmodulin dependent protein kinase II inhibitor 1)
- CAV1 (caveolin 1)
- CCNA2 (cyclin A2)
- CCNG1 (cyclin G1)
- CDC25B (cell division cycle 25B)
- CDK1 (cyclin dependent kinase 1)
- CENPA (centromere protein A)
- CEP15 (centrosomal protein 15)
- CEP55 (centrosomal protein 55)
- CFH (complement factor H)
- CILP (cartilage intermediate layer protein)
- COG2 (component of oligomeric golgi complex 2)
- CRELD2 (CRELD disulfide isomerase 2)
- CRYBG1 (crystallin beta-gamma domain containing 1)
- CSTA (cystatin A)
- CX3CR1 (C-X3-C motif chemokine receptor 1)
- CXCL11 (C-X-C motif chemokine ligand 11)
- DLGAP5 (DLG associated protein 5)
- DPYD (dihydropyrimidine dehydrogenase)
- DPYSL2 (dihydropyrimidinase like 2)
- DPYSL3 (dihydropyrimidinase like 3)
- EHF (ETS homologous factor)
- ERAP2 (endoplasmic reticulum aminopeptidase 2)
- EREG (epiregulin)
- ESR1 (estrogen receptor 1)
- ETV1 (ETS variant transcription factor 1)
- F2R (coagulation factor II thrombin receptor)
- FABP4 (fatty acid binding protein 4)
- FBP1 (fructose-bisphosphatase 1)
- FERMT1 (FERM domain containing kindlin 1)
- FOXM1 (forkhead box M1)
- G0S2 (G0/G1 switch 2)
- GALNT12 (polypeptide N-acetylgalactosaminyltransferase 12)
- GBP1 (guanylate binding protein 1)
- GINS1 (GINS complex subunit 1)
- HADH (hydroxyacyl-CoA dehydrogenase)
- HES1 (hes family bHLH transcription factor 1)
- HMMR (hyaluronan mediated motility receptor)
- HPGD (15-hydroxyprostaglandin dehydrogenase)
- ID1 (inhibitor of DNA binding 1)
- ID4 (inhibitor of DNA binding 4)
- IDH2 (isocitrate dehydrogenase (NADP(+)) 2)
- IFI44L (interferon induced protein 44 like)
- IL1B (interleukin 1 beta)
- KIF20A (kinesin family member 20A)
- KRT19 (keratin 19)
- KRT7 (keratin 7)
- LAMB1 (laminin subunit beta 1)
- LIPA (lipase A, lysosomal acid type)
- LOXL1 (lysyl oxidase like 1)
- LRIG1 (leucine rich repeats and immunoglobulin like domains 1)
- MAD2L1 (mitotic arrest deficient 2 like 1)
- MANSC1 (MANSC domain containing 1)
- MCM4 (minichromosome maintenance complex component 4)
- MKI67 (marker of proliferation Ki-67)
- MLPH (melanophilin)
- MRPS2 (mitochondrial ribosomal protein S2)
- MSMB (microseminoprotein beta)
- MYOF (myoferlin)
- NCAPD2 (non-SMC condensin I complex subunit D2)
- NDC80 (NDC80 kinetochore complex component)
- NEK2 (NIMA related kinase 2)
- NFIB (nuclear factor I B)
- NMU (neuromedin U)
- NPAS2 (neuronal PAS domain protein 2)
- NR2F1 (nuclear receptor subfamily 2 group F member 1)
- NR2F2 (nuclear receptor subfamily 2 group F member 2)
- NREP (neuronal regeneration related protein)
- NT5E (5'-nucleotidase ecto)
- PBK (PDZ binding kinase)
- PBX1 (PBX homeobox 1)
- PCLAF (PCNA clamp associated factor)
- PDE4B (phosphodiesterase 4B)
- PDGFRA (platelet derived growth factor receptor alpha)
- PDLIM3 (PDZ and LIM domain 3)
- PLK1 (polo like kinase 1)
- PLN (phospholamban)
- PODXL (podocalyxin like)
- POSTN (periostin)
- PRC1 (protein regulator of cytokinesis 1)
- PSCA (prostate stem cell antigen)
- PSMB8 (proteasome 20S subunit beta 8)
- PSMB9 (proteasome 20S subunit beta 9)
- PTGIS (prostaglandin I2 synthase)
- PXMP2 (peroxisomal membrane protein 2)
- RRM2 (ribonucleotide reductase regulatory subunit M2)
- S100A14 (S100 calcium binding protein A14)
- S100A4 (S100 calcium binding protein A4)
- S100A6 (S100 calcium binding protein A6)
- SCUBE2 (signal peptide, CUB domain and EGF like domain containing 2)
- SDC1 (syndecan 1)
- SERPINE2 (serpin family E member 2)
- SFRP1 (secreted frizzled related protein 1)
- SIVA1 (SIVA1 apoptosis inducing factor)
- SORD (sorbitol dehydrogenase)
- SORL1 (sortilin related receptor 1)
- SOX4 (SRY-box transcription factor 4)
- SPARC (secreted protein acidic and cysteine rich)
- SPDEF (SAM pointed domain containing ETS transcription factor)
- SRPX (sushi repeat containing protein X-linked)
- SRSF7 (serine and arginine rich splicing factor 7)
- ST6GAL1 (ST6 beta-galactoside alpha-2,6-sialyltransferase 1)
- STEAP1 (STEAP family member 1)
- STS (steroid sulfatase)
- SULF1 (sulfatase 1)
- SYT1 (synaptotagmin 1)
- TACSTD2 (tumor associated calcium signal transducer 2)
- TFF1 (trefoil factor 1)
- TGFB1I1 (transforming growth factor beta 1 induced transcript 1)
- TGM2 (transglutaminase 2)
- TMEM158 (transmembrane protein 158)
- TMEM47 (transmembrane protein 47)
- TMPO (thymopoietin)
- TNFRSF21 (TNF receptor superfamily member 21)
- TNFSF10 (TNF superfamily member 10)
- TOP2A (DNA topoisomerase II alpha)
- TPX2 (TPX2 microtubule nucleation factor)
- TRIB2 (tribbles pseudokinase 2)
- TRIM14 (tripartite motif containing 14)
- TRIP13 (thyroid hormone receptor interactor 13)
- TSEN2 (tRNA splicing endonuclease subunit 2)
- UBE2C (ubiquitin conjugating enzyme E2 C)
- VCAN (versican)
- YKT6 (YKT6 vesicular SNARE protein)
- ZCCHC24 (zinc finger CCHC-type containing 24)

Gene set: LJP006 PC3 24H-withaferin-a-3.33
